Set: BTK MISSENSE MUTATION R28C MOUSE GSE2826 SAMPLE 976
Species: Mus musculus
Database: KEA3, kinase perturbations GEO library
Content: genes that change after a single kinase is perturbed (GEO study)

Genes (219):
2610524H06Rik Mir142hg A530040E14Rik Abca1 Actg1 Adck1 Adcy7 AI506816 Aldh2 Aldoa Araf Arfgap2 Arhgap45 Arhgdib Arhgef1 Arih1 Arpc4 Atm Atp5f1e B4galnt1 BC094435 Bcl2 Bcl2a1d Bcl3 Bcl6
Bid Blk Blnk Iglv1 Bmyc Ccr1 Ccr6 Cd19 Cd200 Cd22 Cd24a Cd38 Cd52 Cd72 Cd79a Cd79b Cd83 Cd9 Cfl1 Clk1 Cog6 Cpt1a Ctdsp2 Ctse Cxcr5
Cybb Dbnl Dctn1 Ddx39b Dhrsx Dnajc9 Dph5 Dtx1 Eif3g Eno1b Eno3 Ephx1 Erdr1x Erp29 Erp44 Etnk1 Fam107b Fcer2a Gapdh Gimap1 Gimap4 Gm10845 Gm11847 Ighv7-2 Ighv1-74
Gsk3a Gspt1 H2-Ab1 H2-DMb1 H2-DMb2 H2-Eb1 H2-K2 H2-Oa H2-Ob H2-Q7 H2ac6 Hdac1 Hip1r Hivep2 Hk1 Hnrnpl Hsp90aa1 Hsp90ab1 Hsp90b1 Ifi30 Ighg3 IghmAC38.205.12 Ighv1-54 Ighv14-2 Igk
Igk-V1 Igkc Igkv1-117 Igkv16-104 Igkv12-46 Igkv4-55 Igkv4-58 Igkv4-59 Igkv4-68 Igkv4-70 Igkv4-71 Igkv4-72 Igkv4-74 Igkv4-91 Igkv6-15 Igkv6-23 Igkv8-30 Iglc2 Il4ra Jchain Lat2 Ldb1 Ldha LOC100045292 LOC100046359
LOC100505009 LOC433053 LOC544903 LOC634594 LOC67527 Lpgat1 Lrp10 Ltk Lyl1 Man1a Mcoln2 Med12 Med27 Mif4gd Mknk2 Mtch2 Mthfs Mtv43 Mxd4 Naca Napsa Ncf4 Nek7 Nfatc1 Nfkb1
Nop10 Notch4 Il4i1b Pabpc1 Pdcd4 Pdia4 Pgls Phf1 Pkm Plekho1 Pold4 Ppdpf Psme2 Ptpa Ptpn22 Ptpn6 Ptprcap Rac2 Ran Rap1gap Rbm42 Recql5 Retreg1 Rhoh Rnf167
Rogdi Rpa1 Rpl10 Rpl27a Rpl28 Rpl8 Rplp0 Rps17 Rps23 Rps26 Rps27rt Rps3 Rps5 Rps6 Rps7 Rraga Rsrp1 S100a11 S1pr3 Sec11c Sesn1 Shisa5 Slfn2 Smim14 Snrpd2
Snx2 Srpk3 Srsf6 St3gal6 Taf10 Tbl1xr1 Tle5 Tmsb10 Tnfaip8 Tomm7 Tram1 Trim59 Tuba1b Tuba1c Txndc16 Unc119b Wdr1 Yipf4 Zfpm1
